K562 GLESATINIB(MGCD265) 1ΜM 24H
Homo sapiens, Enrichr library Sciplex Drug Perturbation Signatures 2025

Set type: genes differentially expressed after treatment with a drug or compound
Resource: https://jaspar.elixir.no/

Up-regulated or higher (499):
AAK1, ABCC1, ABHD18, ABHD5, ABI1, ACD, ACOD1, ACOX1, ACTN1, ACTR3B, ACVR1, ADGRB3, ADGRE5, ADGRL1, ADGRV1, AFF1, AFF4, AGAP1, AGO2, AGR2, AHI1, AIG1, ANK3, ANKMY2, ANKRD17,
ANO10, ANXA11, AP1G1, APLP2, APTX, ARHGAP15, ARHGEF12, ARHGEF3, ARID4B, ARIH2, ARL5A, ARMC6, ASCC3, ASH2L, ASXL1, ATF6, ATG5, ATM, ATP11B, ATP6V0A2, ATP6V0E1, ATXN3, AUNIP, AVL9, BABAM2,
BACH2, BAIAP2L1, BAZ1A, BAZ1B, BAZ2A, BCAS3, BID, BIRC6, BRAF, BRINP3, BRIP1, CA12, CAMKMT, CAPN7, CARM1, CCAR1, CCNY, CD164, CD58, CDH12, CDK7, CELF2, CEP162, CEP350, CEP83,
CEP85, CFAP70, CFAP97, CFH, CHD9, CHST11, CLCN3, CLEC16A, CLIP1, CLTC, CMBL, CMC4, CNOT6L, CNST, CNTN5, CNTNAP2, COG5, COMT, COP1, COQ10B, COQ4, CORO1C, CPEB3, CPEB4, CREB1,
CRPPA, CSNK1A1, CSNK1G2, CSNK1G3, CSPP1, CTBP2, CYTH1, DCAF5, DDR2, DENND4A, DGLUCY, DIDO1, DMXL1, DNAH14, DNAJA1, DNAJC8, DNAJC9, DNPEP, DPY19L4, DYRK1A, E2F3, EEF1A1, EGLN3, EIF3L, EIF4E,
EIF4G3, ELF2, ELOF1, EMC3, EMSY, EPB41, ERAP1, ERC1, ERO1B, EVL, EXOC6B, FAM13A, FAM193A, FAM193B, FAM3C, FASTKD4, FBXO11, FBXO34, FBXW7, FEZ2, FHIT, FKBP11, FLOT2, FNBP1, FNBP4,
FNDC3B, FOXN2, FOXP1, FRMD8, FRYL, FSCN1, FTO, GABPB2, GALNT5, GANAB, GAR1, GATAD2B, GCN1, GFM1, GLS2, GNGT1, GOLGA3, GOLGA4, GOLPH3, GORASP2, GPATCH8, GPBP1, GPBP1L1, GPC5, GRAMD1A,
GRSF1, GSE1, GTF2IRD1, HACD3, HADHA, HAUS2, HBS1L, HDAC8, HERC3, HIP1, HSDL2, IBTK, IGF1R, IL6ST, IMMP2L, INTS9, INVS, IRF3, ITGA5, ITGB1, ITGBL1, JADE1, JMJD1C, KANSL1, KCNK5,
KCNQ5, KDM2A, KDM6A, KIAA1958, KIDINS220, KIF13A, KIF21A, KIF5B, KLHDC10, KLHL18, KMT2C, KPNA5, KTN1, LARP4B, LATS1, LCOR, LDHD, LGR4, LLGL2, LMAN2L, LNPK, LTAP1, LUC7L, MACF1, MAML2,
MAN1A1, MAN1A2, MAP3K20, MAPK1, MARCHF7, MAU2, MBTD1, MED13, MED13L, MFGE8, MIA3, MIB1, MICU1, MKI67, MLH1, MMAB, MMS22L, MOK, MRPS25, MRTFB, MTDH, MUSK, MYADM, MYH9, MYO1D,
NALF1, NAPG, NBAS, NCOA1, NCOA2, NCOA3, NDUFA5, NECTIN2, NEMF, NFATC2IP, NGLY1, NMT2, NOL11, NQO2, NR3C1, NSD2, NUP62, ORAI2, ORC6, OSBPL9, OSTM1, OXNAD1, OXSR1, P3H1, P4HA1,
PACS1, PARD3B, PARD6B, PBRM1, PCNT, PCSK6, PDE8A, PDIA3, PDLIM5, PGRMC2, PHACTR1, PHF21A, PI4KA, PIKFYVE, PIP5K1B, PJA2, PKIB, PKM, PMEPA1, POLK, POTEF, PPIG, PPM1D, PPP1R10, PPP1R12A,
PPP1R8, PPP2R5A, PPP6R1, PRKACB, PRKAR2B, PRKCA, PRMT2, PSMD14, PSMD5, PTGES2, PTGES3, PTH2R, PTK2, PTPN12, PTPN23, PTPRJ, PUM2, PXK, QPRT, QTMAN, RAB3GAP2, RAB40C, RAB6A, RAD54L, RAP1B,
RAPGEF2, RARS2, RBBP5, RCOR1, RERE, RFX7, RIPOR3, RNF111, RNF145, RNF149, RNF213, RNF217, RNF24, ROBO2, ROCK2, RPL5, RPRD2, RPS23, RPS29, RPS6KB1, RPS6KC1, RPS9, RPTOR, RSBN1, RSF1,
RUFY1, SAMD4A, SAMD8, SAP30BP, SART3, SATB2, SBNO1, SCYL1, SCYL3, SEC22C, SEC24C, SERPINB1, SERTAD2, SESN1, SETD2, SGMS1, SIK3, SIN3A, SIPA1L3, SLC25A13, SLC25A17, SLC2A13, SLC44A5, SLC6A4, SLC7A6,
SMARCC1, SMIM44, SMYD2, SNX14, SNX25, SNX3, SORBS1, SORCS1, SOS2, SOX5, SOX6, SPAST, SPATS2, SPG11, SPTB, SPTBN1, SPTLC1, SRPK2, SRRM2, SRSF11, SSBP3, SSH2, STAU2, STEAP1B, STK38,
STRN, STX7, STXBP3, STXBP5, STYXL1, SUGP2, SUPT6H, SUZ12, TAF12, TANGO2, TANK, TBC1D22A, TBC1D5, TENT2, TET3, TEX2, TFB1M, TFPI, TFRC, TGIF1, THRB, TMCC1, TMCO1, TMED4, TMEM127,
TMEM168, TMEM245, TMEM41A, TMEM44, TMEM59, TMOD1, TNIK, TNRC6B, TOM1L2, TOPBP1, TOR1AIP1, TPM4, TRIM37, TRIM44, TRIM58, TRIT1, TRPS1, TRRAP, TSLIG1, TSPAN14, TTC27, TTC28, TTC3, TTF2, TVP23B,
TYK2, U2SURP, UBE2D2, UBE2E1, UBE2O, UBE3C, UBE3D, UBE4B, UBL4A, UBXN7, UIMC1, UNC13D, URI1, USP20, USP38, USP53, VPS13B, VPS41, VTI1A, WAC, WDFY3, WDR26, WDR45, WSB1, WWOX,
WWTR1, XPO1, XPO5, XPO7, XPOT, XRRA1, YAF2, YME1L1, YWHAQ, ZBTB20, ZBTB35, ZDHHC14, ZDHHC17, ZEB2, ZFAND3, ZFAND6, ZFPM2, ZHX3, ZNF292, ZNF398, ZNF609, ZNF644, ZNRF1, ZXDC

Down-regulated or lower (500):
PAICS, TAF15, ATF7IP2, HMGCS1, HMGA1, WRN, SLC25A37, TEAD1, STIP1, SP3, SLC7A11, MEPCE, CCT4, SLC38A1, PRMT5, TTC21B, PDIA6, CSNK2A2, HNRNPC, IPO7, ANP32B, HOMER1, TUBA1B, VPS72, TPI1,
PLCL1, HLCS, UBR3, DARS1, PRRC2C, SHARPIN, BCL2L1, REST, DHDDS, PITPNB, SFPQ, TYW1B, PPP2R2A, PITX1, P2RX1, PRPF40A, TTC1, ARL15, CAPZA2, RPL14, UCHL5, BLM, ZBTB38, ATL3, HMGCR,
COMMD10, PARPBP, INSIG1, MARK4, DIP2B, LIMS1, TRAK1, PHF14, PRC1, DIS3L2, HDAC7, COPA, REV1, RPS17, ASPM, RPS18, NF1, MARCHF3, FAM178B, NRF1, UBN2, DAPK1, SQLE, TTC17, TMSB10,
PDZD8, RBM15, PLOD1, EPS15, BSG, RBM3, VMP1, ALG13, SCD, TTC7B, VARS1, CAPZB, MORF4L2, MCM4, HNRNPA2B1, B4GALT1, PRKDC, SRSF4, AOPEP, CENPF, PAIP2, PNPT1, ABCF2, ARRB1, KIF14,
CDKL1, CHCHD3, MEIS2, WDR70, TM9SF2, ANLN, SLC7A5, MRTFA, MKNK2, DST, ENO1, ANKRD28, SEC31A, NACA, PHIP, SLC25A1, UBA52, ESYT1, HNRNPR, HBG1, GNA12, CNOT2, BTG3, CDC25C, PTMA,
OGT, PA2G4, ATXN7L1, FAM168B, CALN1, EIF3J, CERT1, CBFB, RASSF1, SLC1A5, RPS24, NCOA6, CHD4, ST6GAL1, CMTM4, UCK2, FBXO42, LAPTM4B, ADGRE2, MTHFD1L, ETFA, CBX3, NARS2, UBAP2, BCR,
CAPNS1, FKBP5, SRRM1, SFSWAP, NEMP1, MAP4K4, ORC3, CUL4A, GABRG3, KMT2E, TOP1, GIPC1, SELENOI, NBEAL1, STAT5A, MRPL13, EXT1, ELOVL6, HP1BP3, KLHL22, ZDHHC5, PRKCB, HPCAL1, PPP6R3, ELOVL5,
MAP1B, H2BC8, HSPA5, MEGF8, TPR, CD151, SMAP2, TLK1, CARD11, PIK3CB, RBM6, DNAJC5, GDI2, NUP98, LARS1, AK2, ARHGEF7, TBCK, KAZN, ACACA, MIER1, TYW1, STON2, IKBIP, NAP1L4,
RBL1, MAP3K3, SDC3, TJP1, HSP90AB1, FLNA, PTPRA, CENPE, CR1L, VIRMA, NUSAP1, TPX2, ARMH3, DTL, HSP90AA1, CTNNA1, SAMSN1, PBK, ZNF83, SETD5, CCT3, EIF3H, NFAT5, KDM5A, PHF20,
GOSR1, CENPP, MLXIP, TNRC6A, TRIM24, PGK1, TLE5, SMURF1, RSL1D1, ERI3, SEMA4B, NFX1, LSG1, HBG2, NR6A1, CTSH, PPA1, PCDH9, CCDC125, EFTUD2, SLA2, ESYT2, ATP5F1B, NDUFS1, JUND,
MTMR9, GNAQ, WDPCP, SEMA3A, PPP6R2, ACAP2, DENND1A, ACBD6, IWS1, NMU, ROCK1, QPCTL, ZMYND8, RPS27, NSRP1, NUP107, RPN2, NSD3, GART, PCBP2, SFT2D1, PDS5B, SPPL3, TMEM41B, BCAT1,
EIF5AL1, HECTD1, GON4L, NCK2, ALG8, UBE2R2, TET1, CMC1, TIMP1, PSMA1, PPM1E, EGLN1, DDX39B, SCLT1, MRPL20, ZNF611, MAPKBP1, ECPAS, CCDC137, AREL1, CEP192, FDPS, ARHGAP17, CAPN2, DIAPH3,
SFXN1, DNMT3B, EIF5B, NAV1, TAF2, NAA25, RPS15, FAF1, FBXL20, IMMT, ARHGAP6, NUCB1, NDRG1, ACO2, CPED1, SF1, ACSL4, NIBAN1, ENPP3, DSG2, ZBTB43, PIP4K2A, UBR4, BUB1, TAOK1,
KREMEN1, ANP32A, YWHAZ, FGF13, SLC25A21, MARK2, PRDX1, NDUFS4, RPS5, RPLP2, ARID3A, NSMAF, CCT5, PUS7, RORA, EIF2B3, SLC25A42, PPP4R3B, KIF18B, LOC112694756, ESRRB, ENOSF1, HEATR1, EXOC4, PDPK1,
EIF2S3, SCARB1, EXOC6, CLIC1, KARS1, UBR5, BCOR, NPM1, ANKRD11, ITPRIP, KCTD20, USP24, POU2F1, IGF2BP3, GCFC2, EPHB6, GRB2, CDKAL1, POLR1B, RPL39, NFIA, BLTP2, LARP1, TUBB, SMYD3,
EMC8, DGCR2, EMP3, ABL2, NLRP1, RPL15, MRPL37, RAB31, ZNF429, CYBA, RMND5B, RPS2, ZRANB3, RPS14, DNA2, ARHGAP24, DENND5A, MYO3B, GABRE, PRELID2, APOC1, KIF2C, SLC6A8, ACTG1, TPM3,
DGCR8, ITFG2, ZNF146, CAPZA1, CSDE1, TRIM27, ERICH1, DCAKD, PRDX2, TPD52L2, STIM1, MRPS18B, MRPS27, SYNCRIP, ALDH1A2, RPS6KA3, DMD, CSE1L, GFOD1, EPRS1, LCLAT1, SETX, RUNX1, KPNB1, PPIB,
ANTXR2, BRD4, TNFAIP8, FASTKD1, SMC1A, ST3GAL3, VPS13D, ARID2, RABGAP1L, CENPC, VPS13A, SLC20A1, SPRED2, SEPTIN11, CCNI, ZCCHC7, HSPA9, CLASP2, CIZ1, PTPRB, SPRED1, PPP2R5C, CDC42BPA, ZSCAN5A, CEP152,
THRAP3, CLIC4, EEF1D, ZC3H3, BCAP31, PARG, RNF138, NIPBL, EIF4G1, ABCA3, TBCE, OSBPL3, INO80, SERF2, PTPN7, ACSS2, SOD1, TLK2, ADAR, GAPDH, NUCKS1, EP300, PTPRS, CA8, FAU,
USP42, METTL8, SNX29, CDK6, XXYLT1, CDC37, BRCA1, DDB2, SFTPA2, RPL35, ATP13A3, COX5A, PCSK7, RCC1L, SPATS2L, SEC63, DNM2, RTN4, CALU, ELAVL1, RAD51B, MAP3K5, APOO, PTER, MSI2
